Organism: Homo sapiens
Source: Harmonizome dataset Tahoe Therapeutics Tahoe 100M Perturbation Atlas
Set type: drug perturbation
Association: gene-drug perturbation associations by differential expression of gene following drug perturbation
Measurement: gene expression by RNA-seq

Increased expression (100):
- UBR2 (ubiquitin protein ligase E3 component n-recognin 2)
- GBE1 (1,4-alpha-glucan branching enzyme 1)
- ZMYND8 (zinc finger MYND-type containing 8)
- P4HA1 (prolyl 4-hydroxylase subunit alpha 1)
- EGLN3 (egl-9 family hypoxia inducible factor 3)
- RNF149 (ring finger protein 149)
- ZBTB20 (zinc finger and BTB domain containing 20)
- PTGR1 (prostaglandin reductase 1)
- FNDC3B (fibronectin type III domain containing 3B)
- TXNIP (thioredoxin interacting protein)
- RNF43 (ring finger protein 43)
- FNDC3A (fibronectin type III domain containing 3A)
- SCARB1 (scavenger receptor class B member 1)
- CHST11 (carbohydrate sulfotransferase 11)
- NT5C3A (5'-nucleotidase, cytosolic IIIA)
- PTBP3 (polypyrimidine tract binding protein 3)
- MCTP2 (multiple C2 and transmembrane domain containing 2)
- UBAC2 (UBA domain containing 2)
- MEIS2 (Meis homeobox 2)
- ZMYM2 (zinc finger MYM-type containing 2)
- DDX17 (DEAD-box helicase 17)
- SCNN1A (sodium channel epithelial 1 subunit alpha)
- ADAM10 (ADAM metallopeptidase domain 10)
- MBOAT2 (membrane bound glycerophospholipid O-acyltransferase 2)
- APOL1 (apolipoprotein L1)
- EHBP1 (EH domain binding protein 1)
- ATP2C2 (ATPase secretory pathway Ca2+ transporting 2)
- ANXA4 (annexin A4)
- CSTPP1 (centriolar satellite-associated tubulin polyglutamylase complex regulator 1)
- B4GALT5 (beta-1,4-galactosyltransferase 5)
- ZNF638 (zinc finger protein 638)
- TMEM135 (transmembrane protein 135)
- MBNL2 (muscleblind like splicing regulator 2)
- ZNF148 (zinc finger protein 148)
- PTEN (phosphatase and tensin homolog)
- SAMD12 (sterile alpha motif domain containing 12)
- UTY (ubiquitously transcribed tetratricopeptide repeat containing, Y-linked)
- PTP4A1 (protein tyrosine phosphatase 4A1)
- DDX60 (DExD/H-box helicase 60)
- MEF2A (myocyte enhancer factor 2A)
- PCK1 (phosphoenolpyruvate carboxykinase 1)
- TMCC1 (transmembrane and coiled-coil domain family 1)
- PLOD2 (procollagen-lysine,2-oxoglutarate 5-dioxygenase 2)
- TBC1D22A (TBC1 domain family member 22A)
- ERO1A (endoplasmic reticulum oxidoreductase 1 alpha)
- NPEPPS (aminopeptidase puromycin sensitive)
- SLC11A2 (solute carrier family 11 member 2)
- GOLPH3L (golgi phosphoprotein 3 like)
- PHC3 (polyhomeotic homolog 3)
- DENND4C (DENN domain containing 4C)
- TMEM123 (transmembrane protein 123)
- TPCN1 (two pore segment channel 1)
- PDK3 (pyruvate dehydrogenase kinase 3)
- DSCAML1 (DS cell adhesion molecule like 1)
- WDR26 (WD repeat domain 26)
- SYTL3 (synaptotagmin like 3)
- DHRS3 (dehydrogenase/reductase 3)
- PIAS1 (protein inhibitor of activated STAT 1)
- PPP1R12B (protein phosphatase 1 regulatory subunit 12B)
- PFKFB3 (6-phosphofructo-2-kinase/fructose-2,6-biphosphatase 3)
- IL20RA (interleukin 20 receptor subunit alpha)
- GRK3 (G protein-coupled receptor kinase 3)
- BNIP3L (BCL2 interacting protein 3 like)
- PCSK6 (proprotein convertase subtilisin/kexin type 6)
- FUT8 (fucosyltransferase 8)
- CD46 (CD46 molecule)
- DNM2 (dynamin 2)
- CD99 (CD99 molecule (Xg blood group))
- KIF16B (kinesin family member 16B)
- VPS13C (vacuolar protein sorting 13 homolog C)
- PGK1 (phosphoglycerate kinase 1)
- CCDC146 (coiled-coil domain containing 146)
- ZNF652 (zinc finger protein 652)
- PDS5B (PDS5 cohesin associated factor B)
- N4BP2L2 (NEDD4 binding protein 2 like 2)
- HIF1A (hypoxia inducible factor 1 subunit alpha)
- PRSS23 (serine protease 23)
- AP3B1 (adaptor related protein complex 3 subunit beta 1)
- ABCA1 (ATP binding cassette subfamily A member 1)
- ARHGAP32 (Rho GTPase activating protein 32)
- YEATS2 (YEATS domain containing 2)
- RAD54B (RAD54 homolog B)
- ZDHHC20 (zDHHC palmitoyltransferase 20)
- BRWD3 (bromodomain and WD repeat domain containing 3)
- XRN1 (5'-3' exoribonuclease 1)
- CNOT11 (CCR4-NOT transcription complex subunit 11)
- ITM2B (integral membrane protein 2B)
- CSNK1D (casein kinase 1 delta)
- CCDC14 (coiled-coil domain containing 14)
- BICRAL (BICRA like chromatin remodeling complex associated protein)
- ATXN1 (ataxin 1)
- GALK2 (galactokinase 2)
- CORIN (corin, serine peptidase)
- HUNK (hormonally up-regulated Neu-associated kinase)
- FKBP9 (FKBP prolyl isomerase 9)
- KLF3 (KLF transcription factor 3)
- PHKB (phosphorylase kinase regulatory subunit beta)
- CMIP (c-Maf inducing protein)
- ESYT2 (extended synaptotagmin 2)
- TOP2A (DNA topoisomerase II alpha)

Decreased expression (100):
LMO7, ANXA2, SPTBN1, EGR1, MYO1E, MACC1, SQSTM1, B2M, EZR, RAB7A, STAT1, TPT1, GAPDH, TJP1, EXT1, VCL, JUN, DNAJC15, EPS8, LCN2, FOS, DSCAM, RIGI, ERN1, LOC102724023,
CYP3A5, IRF1, C6orf132, SYNE2, TNFRSF10B, AREG, YWHAZ, SP100, RRBP1, GCLC, PLSCR1, ARIH1, ZSWIM6, GMDS, EIF1, RUNX1, STAT3, INTS6, PERP, SLC12A2, HLA-B, RNF213, ATP11A, ACTN4, EFNB2,
HSPA5, ITGA6, CCNL1, ELOF1, CXCL8, DNAJC3, VMP1, BLZF1, MAP7, SPATA13, PABPC1, SEC31A, P4HB, LOC112694756, SPAG9, IFI6, SDC4, SHB, MCTP1, GOLGB1, IRS2, BAIAP2L1, FTL, DDIT3, GFPT1,
PHACTR4, KLF6, ZC3HAV1, ERBIN, TNFRSF21, NAMPT, FTH1, TMC5, ACTG1, SLC7A1, MORF4L2, NCOA7, TM4SF1, MX1, S100A10, ITPKC, RPS6, CTNNB1, ANKRD10, DUSP10, TOP1, HM13, AKAP13, NFKBIZ, DDX5

Set: Carbidopa (monohydrate)_COLO 205
Carbidopa (monohydrate) perturbation in COLO 205 cell line (Tahoe Therapeutics)
